# Dimethyl fumarate_NCI-H1792

Organism: Homo sapiens
Source: Harmonizome dataset Tahoe Therapeutics Tahoe 100M Perturbation Atlas
Set type: drug perturbation
Association: gene-drug perturbation associations by differential expression of gene following drug perturbation
Measurement: gene expression by RNA-seq

Dimethyl fumarate perturbation in NCI-H1792 cell line (Tahoe Therapeutics)

Increased expression (100):
NAMPT, FNDC3B, SMAD3, GRB10, NAV2, SIPA1L1, PTPN12, SIK3, GPRC5A, PDE4D, TRIO, HIF1A, ATP13A3, ELL2, SRGAP1, OSMR, RICTOR, FAM13A, AKAP13, DOCK5, RAB27B, RBM39, ZEB2, ETV6, TGM2,
CD44, PPFIBP1, SLC6A6, EFNA5, GPC6, ADD3, RUNX2, MAP4K4, NRP1, UBR5, DSCAM, NPC1, FHIP1A, MYH9, KDM2A, ABCA1, SPRED2, KMT2C, DPYSL3, SOD2, DAB2, RAD51B, YEATS2, NEDD4L, ZNF292,
MCL1, FLNB, NHS, NR3C1, RB1CC1, HELZ, RERE, STRN3, PIAS2, UBA6, HIVEP2, ZNRF1, RUNX1, SLTM, NBAS, RAB8B, PRELID2, PITPNC1, MAML2, OGA, KLF7, TBC1D8, PALM2AKAP2, SPRED1, MSN,
PCNX1, PARP8, CDK17, JMJD1C, TFPI, VEGFC, PDK3, SDK1, PFKFB3, CTNND1, GPAT3, MYO1B, AMPD3, ZFAND6, FAM20C, AGFG1, USP34, LUZP1, CTNNBL1, UBE2H, GPCPD1, PID1, PLEKHA1, TBC1D15, TTC28

Decreased expression (100):
- VIM (vimentin)
- GAPDH (glyceraldehyde-3-phosphate dehydrogenase)
- TMSB10 (thymosin beta 10)
- HSP90B1 (heat shock protein 90 beta family member 1)
- FTL (ferritin light chain)
- HSPA5 (heat shock protein family A (Hsp70) member 5)
- RPLP1 (ribosomal protein lateral stalk subunit P1)
- PTMA (prothymosin alpha)
- LOX (lysyl oxidase)
- FN1 (fibronectin 1)
- RPL35A (ribosomal protein L35a)
- RPS8 (ribosomal protein S8)
- RPS19 (ribosomal protein S19)
- EIF1 (eukaryotic translation initiation factor 1)
- RPS6 (ribosomal protein S6)
- AKAP12 (A-kinase anchoring protein 12)
- MT2A (metallothionein 2A)
- RPL34 (ribosomal protein L34)
- S100A6 (S100 calcium binding protein A6)
- MARCKS (myristoylated alanine rich protein kinase C substrate)
- TPT1 (tumor protein, translationally-controlled 1)
- IER3 (immediate early response 3)
- RPS24 (ribosomal protein S24)
- STC1 (stanniocalcin 1)
- TFPI2 (tissue factor pathway inhibitor 2)
- CXCL8 (C-X-C motif chemokine ligand 8)
- NAP1L1 (nucleosome assembly protein 1 like 1)
- ENO1 (enolase 1)
- RPL31 (ribosomal protein L31)
- SCD (stearoyl-CoA desaturase)
- RPL23 (ribosomal protein L23)
- RPS29 (ribosomal protein S29)
- RPS25 (ribosomal protein S25)
- RPL32 (ribosomal protein L32)
- LDHA (lactate dehydrogenase A)
- DDIT3 (DNA damage inducible transcript 3)
- RPLP0 (ribosomal protein lateral stalk subunit P0)
- B2M (beta-2-microglobulin)
- BTG1 (BTG anti-proliferation factor 1)
- RPL12 (ribosomal protein L12)
- PLIN2 (perilipin 2)
- PABPC1 (poly(A) binding protein cytoplasmic 1)
- S100A10 (S100 calcium binding protein A10)
- RPLP2 (ribosomal protein lateral stalk subunit P2)
- CANX (calnexin)
- RPL37A (ribosomal protein L37a)
- RPS12 (ribosomal protein S12)
- RPS23 (ribosomal protein S23)
- RPL19 (ribosomal protein L19)
- RPS13 (ribosomal protein S13)
- COXFA4L3 (cytochrome c oxidase associated subunit FA4L3)
- HSP90AA1 (heat shock protein 90 alpha family class A member 1)
- HMGA1 (high mobility group AT-hook 1)
- LMAN1 (lectin, mannose binding 1)
- IGFBP3 (insulin like growth factor binding protein 3)
- RPS27 (ribosomal protein S27)
- RPL36 (ribosomal protein L36)
- RACK1 (receptor for activated C kinase 1)
- RPL11 (ribosomal protein L11)
- IFI6 (interferon alpha inducible protein 6)
- HMGA2 (high mobility group AT-hook 2)
- TMSB4X (thymosin beta 4 X-linked)
- RPL17-C18orf32 (RPL17-C18orf32 readthrough)
- PKM (pyruvate kinase M1/2)
- RPS3 (ribosomal protein S3)
- GNAS (GNAS complex locus)
- CALR (calreticulin)
- PNRC1 (proline rich nuclear receptor coactivator 1)
- RPS21 (ribosomal protein S21)
- TIMP1 (TIMP metallopeptidase inhibitor 1)
- RPL9 (ribosomal protein L9)
- RPL37 (ribosomal protein L37)
- LGALS1 (galectin 1)
- RPS17 (ribosomal protein S17)
- S100A9 (S100 calcium binding protein A9)
- RPS16 (ribosomal protein S16)
- RPL5 (ribosomal protein L5)
- SLC38A1 (solute carrier family 38 member 1)
- AHNAK (AHNAK nucleoprotein)
- RPL38 (ribosomal protein L38)
- CDH13 (cadherin 13)
- GFPT1 (glutamine--fructose-6-phosphate transaminase 1)
- RPL7A (ribosomal protein L7a)
- RPS11 (ribosomal protein S11)
- RIOK3 (RIO kinase 3)
- PGK1 (phosphoglycerate kinase 1)
- IFITM3 (interferon induced transmembrane protein 3)
- PDGFA (platelet derived growth factor subunit A)
- P4HB (prolyl 4-hydroxylase subunit beta)
- RPS5 (ribosomal protein S5)
- LRRFIP1 (LRR binding FLII interacting protein 1)
- PDIA3 (protein disulfide isomerase family A member 3)
- ITPR1 (inositol 1,4,5-trisphosphate receptor type 1)
- FBN1 (fibrillin 1)
- UBC (ubiquitin C)
- SAMD9 (sterile alpha motif domain containing 9)
- HSP90AB1 (heat shock protein 90 alpha family class B member 1)
- RPL7 (ribosomal protein L7)
- RPL28 (ribosomal protein L28)
- ZFP36L1 (ZFP36 like 1 zinc finger CCCH-type)
